# CRCGN011_HEPG2_24H:J23

Organism: Homo sapiens
Source: Harmonizome dataset Carcinogenome Chemical Perturbation Carcinogenicity Signatures
Set type: small molecule perturbation
Association: gene-small molecule perturbation associations by differential expression of gene following small molecule perturbation
Measurement: gene expression by L1000 assay

n-(9h-fluoren-2-yl)-2,2,2-trifluoroacetamide 1.26 um perturbation at 24 h in HEPG2 (Carcinogenome)

Increased expression (36):
HERC6, STAP2, GSTZ1, JADE2, PPARG, CSK, CHMP6, NUDT9, CXCL2, ABHD6, PEX11A, MAP7, ABHD4, GATA3, RAB11FIP2, RXYLT1, LOC122526780, SSBP2, IKBKE, HLA-DRA, MAPKAPK5, MAST2, PRR15L, CHN1, DYRK3,
SMIM40, GARRE1, WASF3, PALS1, WTAP, COPS7A, GRWD1, CCNF, ARID4B, POLR1D, PSMD10

Decreased expression (24):
- CDKN1B (cyclin dependent kinase inhibitor 1B)
- ARID5B (AT-rich interaction domain 5B)
- HACD3 (3-hydroxyacyl-CoA dehydratase 3)
- RPS4Y1 (ribosomal protein S4 Y-linked 1)
- IARS2 (isoleucyl-tRNA synthetase 2, mitochondrial)
- ST6GALNAC2 (ST6 N-acetylgalactosaminide alpha-2,6-sialyltransferase 2)
- GDF15 (growth differentiation factor 15)
- DHRS7 (dehydrogenase/reductase 7)
- CNDP2 (carnosine dipeptidase 2)
- TM9SF3 (transmembrane 9 superfamily member 3)
- NGRN (neugrin, neurite outgrowth associated)
- RALA (RAS like proto-oncogene A)
- OXA1L (OXA1L mitochondrial inner membrane insertase)
- GNAS (GNAS complex locus)
- CCNB2 (cyclin B2)
- HMGCS1 (3-hydroxy-3-methylglutaryl-CoA synthase 1)
- DDX3Y (DEAD-box helicase 3 Y-linked)
- PKIG (cAMP-dependent protein kinase inhibitor gamma)
- GNA11 (G protein subunit alpha 11)
- GLOD4 (glyoxalase domain containing 4)
- RASL11B (RAS like family 11 member B)
- KLC3 (kinesin light chain 3)
- SMAD7 (SMAD family member 7)
- LOC128966601 (pyruvate dehydrogenase phosphatase regulatory subunit, mitochondrial-like)
